Organism: Homo sapiens
Source: Enrichr library LINCS L1000 Chem Pert
Set type: genes differentially expressed after treatment with a drug or compound
Resource: https://clue.io/

Up-regulated or higher (51):
COPZ2, RPA1, APOC4, CTRB2, ANKRA2, FASTKD5, PRMT2IP, AKT1, PLXDC1, AQP1, ZBTB35, CDKL3, NPEPL1, ACTL7A, KCNN4, SERPINB13, BGN, PPP6R1, GRN, TLCD3A, ABCA4, DPYSL4, ECE2, ATXN10, PAX4,
ATF1, ART3, PLCE1, PKLR, NFATC3, ZNF91, GNL3L, RAD50, CEP76, GADD45B, RREB1, BTF3P11, CA14, ADH5, CLCA2, SPINK2, PRX, PTK2B, COLGALT2, ATP6V0E1, PRY, PTMA, CDKN2D, SOX11, REEP4,
MGRN1

Down-regulated or lower (20):
HFE, KIR3DL1, DNTTIP2, ALPK1, ALDH4A1, CACNB1, NRAS, LPGAT1, ALDOA, GNPAT, PRLH, CLEC1B, AAK1, COPS8, AKR1C1, ARHGEF17, CACNA1I, ALDH9A1, ARHGEF18, ITCH

Set: CPC011 PC3 24H-idebenone-10.0
